# dihydroergocristine-7034

Organism: Homo sapiens
Source: Harmonizome dataset CMAP Signatures of Differentially Expressed Genes for Small Molecules
Set type: small molecule perturbation
Association: gene-small molecule associations by differential expression of gene following small molecule perturbation
Measurement: gene expression by microarray

Increased expression (100):
PRKAR2A, PARVA, GLS2, TNFAIP3, SLC24A3, SLC7A11, LRRC40, TRIP11, SLC16A10, ADCK2, C10orf95, CDK16, SGSH, KLF11, SIDT2, NLRX1, TBCD, TMEM254, ABCF2, PAOX, DYSF, PLD2, TNFRSF21, ZNF324, RPL10L,
IGFALS, TECTA, ZNF862, OGFRL1, THOC5, PDCD6, CDK3, MAP3K12, SOX9, HSF1, ACOT11, ZBTB39, PPIL2, SCARB2, COL4A1, SEMA3B, RSL1D1, GNG7, MBD1, KDM6B, SLC44A1, ITPR1, KCNG1, RAB6A, DOK4,
NDST2, RC3H2, B3GNT3, CNGB3, H2BC4, LOC730101, LYST, CTDP1, IRS2, FSTL3, THNSL1, FBXL6, CCDC69, PMAIP1, ARHGEF1, FOXRED2, SNN, PKNOX1, PARD3, TTC28, TFDP2, CCPG1, MAPK13, PPP3R1, COL1A1,
PLEKHF1, CEMP1, ITPKB, FH, G3BP1, PDE3B, PIN4, ZNF3, PLCG1, FZD7, ERAP1, KLF13, PATJ, OTUD3, CCNT2, LIG3, INSIG1, PCDHA5, PCBP4, NRSN2, MAP2K5, CTDSPL, APBB2, FGFR4, MAPK8IP1

Decreased expression (98):
ZNF668, PHLPP1, ABLIM3, NECAP2, REM1, ANXA2P3, CDH10, CYP26A1, XYLT2, BAHD1, FADS3, DNAJB2, RP2, SSBP3, THBS3, OSTF1, CPTP, TWF2, GRWD1, CPPED1, LOC390998, CEMIP2, ZNF8, FAM131A, CHD8,
CCDC25, ELOVL4, SLC12A8, EPHA2, IRF9, TMPRSS3, TMEM212, ABHD17B, IL15RA, NLK, MAP1S, MCMBP, RECQL4, EXD3, FANCE, IRF7, LCP1, MAP3K20, UBXN6, ARID3A, TTLL1, GPR68, DGKD, TRNAU1AP, PIP5K1C,
TMA16, KLHL36, EIF5A2, ATAD5, LRP3, ROM1, MRNIP, LYPD1, PRRG1, VWA1, INCENP, C10orf88, STAG3L4, KCNMB3, WDR4, RAB3A, MFAP2, CTSV, SCUBE2, KMT5A, IRF2BP1, STARD5, CNN2, SOX12, ECH1,
FSD1, FAM193B, CUEDC1, H2AC14, IQSEC2, FOXC1, OPA3, TDRD1, SLC17A5, MCRS1, CST6, CNKSR1, GNG4, WDR7, HSPBAP1, ZMAT5, RIGI, WDCP, RHBDF2, NKAIN1, EFNA3, DDX31, SGK1
